# EMF-bca1-16

Organism: Homo sapiens
Source: Harmonizome dataset LINCS L1000 CMAP Chemical Perturbation Consensus Signatures
Set type: small molecule perturbation
Association: gene-small molecule associations by differential expression of gene following small molecule perturbation
Measurement: gene expression by L1000 assay

Increased expression (11):
HMOX1, HSPA1A, SLC7A11, ABHD4, HSPA6, SLC3A2, PMAIP1, GARS1, MAFG, PPP1R15A, DNAJB1
